Gene set: LJP007 MCF7 24H-PHA-767491-0.12
Species: Homo sapiens
Database: Enrichr library LINCS L1000 Chem Pert
Set type: genes differentially expressed after treatment with a drug or compound
Resource: https://clue.io/

Up-regulated or higher (41):
ACSL3, ACTA2, ACTG2, AK4, ALDOA, ALOX5AP, AMIGO2, AREG, BPHL, CD52, CHI3L1, COL10A1, CXCL12, DHCR24, DKK3, DSP, FAM162A, FDFT1, FHL2, GALNT7, HEATR1, ISOC1, LAPTM5, MMP11, NETO2,
PDGFC, PHKA1, PHLDA1, S100A2, SCD, SCGB2A1, SCGB2A2, SCUBE2, SFRP1, SNN, SQLE, TM4SF1, TPD52L1, TRIM2, WSB1, ZNF91

Down-regulated or lower (29):
- G0S2 (G0/G1 switch 2)
- HEY1 (hes related family bHLH transcription factor with YRPW motif 1)
- GPX3 (glutathione peroxidase 3)
- NPTX2 (neuronal pentraxin 2)
- HERPUD1 (homocysteine inducible ER protein with ubiquitin like domain 1)
- VNN1 (vanin 1)
- COPS7A (COP9 signalosome subunit 7A)
- SOCS2 (suppressor of cytokine signaling 2)
- EPHA3 (EPH receptor A3)
- WFDC2 (WAP four-disulfide core domain 2)
- RND3 (Rho family GTPase 3)
- CXCL5 (C-X-C motif chemokine ligand 5)
- NOL3 (nucleolar protein 3)
- CYP1B1 (cytochrome P450 family 1 subfamily B member 1)
- GNAS (GNAS complex locus)
- PYROXD1 (pyridine nucleotide-disulphide oxidoreductase domain 1)
- SLC11A2 (solute carrier family 11 member 2)
- CFH (complement factor H)
- CPB1 (carboxypeptidase B1)
- SACM1L (SAC1 like phosphatidylinositide phosphatase)
- GPC4 (glypican 4)
- TWIST1 (twist family bHLH transcription factor 1)
- SH3BP4 (SH3 domain binding protein 4)
- ID2 (inhibitor of DNA binding 2)
- S100A11 (S100 calcium binding protein A11)
- SGK1 (serum/glucocorticoid regulated kinase 1)
- MBNL2 (muscleblind like splicing regulator 2)
- S100A8 (S100 calcium binding protein A8)
- RTN2 (reticulon 2)
